# BA-02-RG00_0.01uM

Organism: Homo sapiens
Source: Harmonizome dataset NIBR DRUG-seq U2OS MoA Box Gene Expression Profiles
Set type: drug perturbation
Association: gene-drug perturbation associations by differential expression of gene following drug perturbation
Measurement: gene expression by RNA-seq

Dose=0.01uM (Novartis)

Increased expression (2):
LGALS3BP, RPLP2

Decreased expression (1):
- OTUD5 (OTU deubiquitinase 5)
